Gene list: GSE158456 1 V 3 FURIN MOUSE
Species: Mus musculus
Database: Enrichr library RummaGEO DrugPerturbations 2025
Study: GSE158456
Set type: genes differentially expressed after treatment with a drug or compound
Resource: https://rummageo.com/

Up-regulated or higher (605):
Dmpk, Six5, Rock1, Spag9, Tmem9b, Gng12, Ccdc157, Sema7a, Rel, Scfd1, Chpf2, Ero1a, Rnpc3, Cwc27, Sec11c, Lonp2, Csrnp1, Atp2b1, Soat2, Golph3l, Copa, Flna, Arid3b, Zwint, Ubr4,
Sesn2, Sec24a, Prkag1, Gale, Rab33b, Sec13, Rab6a, Actn4, Gna12, Crlf2, Abcc1, Vmp1, Irf1, Fndc3a, Tssc4, Slc35b1, Fhl3, Mapk6, Arid5b, Zfp36, Slc17a9, Stk10, Pgghg, Tbc1d15, Smarcd3,
Oat, Egr2, Lclat1, Prkab2, Cfap74, Fbn1, Cdc16, Lamc2, Bcat1, Fkbp14, Trim46, Dnajb11, Dst, Zc3h12a, Ift20, Picalm, Gpr107, Peli1, Vsir, Gabpb1, Sar1a, Apol6, Rnf19b, Myo9b, Amigo3,
Slc2a1, Ssr2, Cacfd1, Dcaf10, Tbc1d23, Ccdc146, Slc38a10, Esyt2, Lrrc59, Psph, Cflar, Fscn2, Hmgcr, Ero1b, Junb, Atxn2l, Aldh18a1, Tapbpl, Trem2, Siah2, Arcn1, Rnf6, Bet1l, Srp9, Rab2a,
Atp9b, Chd2, Dhx40, DEFB115, Dusp11, Slc12a4, Srp68, Rapgef6, Avl9, Tmem67, Tmf1, Kdelr2, Sec23b, Irak2, Stk25, Stat1, Niban1, Gfpt1, Klhl28, Pdxdc1, Surf4, Rhog, Osbpl8, Gle1, Evi2a,
Phlda1, Unc50, Tmem248, Arc, Eif2ak3, Cyth4, Serp1, Pdia6, Cep162, Gmnn, Nucb1, Gna13, Gtpbp2, Layn, Spp1, Lcp2, Ccdc97, Eml6, Golgb1, Manf, Uba7, Slc30a5, Ufsp2, Pdp1, Tmem184b,
Gadd45g, Nr1h2, Sdr9c7, Srprb, Yipf2, Hcfc2, Golga2, Cap1, Ier3, Fbxl3, Pdia3, Fbxo11, Malt1, Dync1h1, Taf7, Dap, Sec24d, Itm2c, Cltc, Fam219a, Stx11, Birc2, Mtss1, Nfkb2, Dusp6,
Map2k3, Trabd, Arf1, Gnpnat1, Usp16, Lbh, Sh3rf1, Cd53, Arl1, Cdyl2, Lonp1, Slc39a7, Edem1, Gga2, Relb, Gramd1a, Rhbdd1, Bin2, Atf4, Atg13, Cog1, Arfgap3, Mon2, Rasa1, Cebpg,
Lrp10, Lims1, Plk3, Hivep1, Nbas, Cdkn1a, Strc, Cdk17, Fhip2a, Ddit3, Tmem140, Plgrkt, Ccdc134, Myh9, Vps37c, Trappc6b, Tut7, Rbpj, Tnfsf11, Prkcsh, Ddx50, Rab1a, Sars1, Smox, Nfe2l1,
Yipf5, Sdf2l1, Dnajc1, Anxa7, Serpinf1, Wsb1, Blzf1, Rspry1, Entpd7, Tspyl2, Pdia5, Ptpre, Uso1, Sec22b, Dmtf1, Slc39a13, Lztfl1, Capn10, Nus1, Alcam, Slc35a2, Eprs1, Nktr, Ets2, Nbr1,
Sec23a, Pls1, Maff, Srp19, Ggcx, Edem3, Dnajc25, Dennd4b, Lipg, Hspa13, Akna, Csgalnact2, Gabpa, Tlcd2, Tmco4, Tmem263, Polr3d, Bcl2l1, Klf6, Ubald2, Stk40, Nras, Gfod1, Fam8a1, Ywhag,
Slc9a8, Med15, Ssr1, Homer1, Phf8, Pak6, Spcs2, Trib1, Ceacam16, Papss1, Tex30, Scyl1, Sh2b3, Xbp1, Sec61a1, Copb2, Rab3gap2, Notum, Hyou1, Txndc11, Edem2, Cx3cl1, Atp6v0d1, Clptm1l, Dctn4,
Prrc1, Pofut2, Nfkbid, Lman1, Ypel5, Zfpl1, Arhgap1, Tars1, Leprotl1, Ube4b, Spsb4, Ccpg1, Mvp, Phf1, Inf2, Ficd, Golph3, Eif4ebp1, Calu, Rpn1, Sh3gl1, Srsf5, Tfg, Acbd3, Slc25a25,
Lcp1, Calr, Synj2, Sik3, Herc2, Slc26a2, Phf20l1, Tm9sf3, Mmadhc, Egr1, Npc1, Ints6l, Kdm6b, Plcxd2, Zyg11b, Skil, Rabif, Hgs, Rgs9, B3gnt9, Ahi1, Sertad2, Pgap1, Uba5, Srp72,
Mst1r, Tyk2, Vamp2, Ufl1, Eif5, Ern1, Sigirr, Mink1, Spty2d1, Mdm2, Gba2, Arid3a, Tmc6, Phf19, Slc60a1, Cog6, Nans, Arfip1, Tbc1d31, Stx5a, Ccdc9, Ndel1, Smcr8, Rint1, Tnks2,
Osbpl5, Mapk8ip3, Miga1, Tsc22d2, Cdhr3, Gadd45a, Dhrs9, Hdac4, Ndfip1, Uggt1, Derl1, Kdelr3, Cog3, Erp44, Golga4, Gbf1, Lrrc8c, Atp2a2, Zswim4, Pafah1b2, Cd274, Grhl2, Slc1a5, Mfge8, Trpm4,
Ddost, Gk5, Ivns1abp, Txnl1, Pdia4, Rbsn, Nol12, Ptpn23, Jcad, Stbd1, Mtnr1b, Slc20a1, Sec63, Stt3a, Creld2, Clint1, Cept1, Cdk2ap2, Ushbp1, Tbce, Tmem39a, Atp6v1e1, Tmem214, H13, P4hb,
Mcts2, Sel1l, Mideas, Nfkbia, Pdcd1lg2, Arfgef3, Golga3, Ptpn12, Cdr2, Ppard, Bhlhe40, Gorasp2, Sec31a, Dusp2, Creb3, Hspa5, Cimap2, Ssr3, Slc30a7, Ufm1, Zyx, Magt1, Tmem154, Zc3h7a, Kdm6a,
Morf4l2, Sptlc1, Rrbp1, Hsp90b1, Inpp4a, Ntn1, Ppp1r15a, Sfr1, Nars1, Slc7a1, Hectd2, Tulp2, Fos, Dusp5, Eps8l1, Plekhb2, Fosb, Rigi, Selenok, Nucb2, Cntn3, Pgm3, Nebl, Cd68, Cyb5r1,
Trib3, Ostn, Ckb, Lamc1, Csnk1g3, Mllt11, Enthd1, Arf4, Arl13b, Noazfp, Cpox, Tmed2, Dapk3, Pnpla8, Rnf25, Wars1, Orai1, Cdh23, Cdk5rap3, Septin11, Tmed9, Siral2, Smyd5, Srpra, Syvn1,
Sra1, Iars1, Cope, Dnajc3, Nfkbiz, Osbp, Cyth2, Hoxb9, Sec23ip, Sertad1, Nfat5, Gdap2, Glt8d1, Midn, Nlrc5, Gmppb, Whamm, Tusc3, Pold4, Ubr2, Sec16a, Ascc3, Tmem258, Cndp2, Syne1,
Ibtk, Hmox1, Atp6v0a1, Mtmr14, Irf8, Atp6v0a2, Gars1, Stk11ip, Egr3, Tbrg1, Txndc5, Plpbp, Vav2, Fgf21, Kdm7a, Smim14, Mospd2, Stim2, Maged2, Selenos, Prkx, Ier2, Copg1, Arhgef10, Impact,
Tln1, Serinc1, Sft2d1, Uap1, Pi4ka, Cmas, Copb1, Itfg2, Arfgap1, Stx6, Med14, Phf10, Stat3, Egr4, Golt1b, Trim39, Heatr5a, Osm, Plch2, Slc35e1, Clk3, Pou2f2, Ift56, Aff1, Vcp,
Wdr1, Nfxl1, Tet2, Adad1, Bcl6, Tvp23b, Anxa5, Mia3, Plpp5, Ankrd11, Cpeb2, Traf1, Ercc1, Preb, Ghitm, Plekho2, Gdpd5, Erlec1, Nrdc, Nme6, Susd6, Elk4, Yipf3, Cdkn2b, Hdlbp,
Fndc9, Ptgdr, Pck2, Ap3m1, Rab5a

Down-regulated or lower (1124):
Aacs, Aasdhppt, Abcb6, Abcc4, Abcd1, Abcf2, Abhd11, Abhd14a, Abhd17c, Abhd8, Acaca, Acsl5, Acy1, Adam15, Adcy6, Adgre5, Adh5, Adi1, Adissp, Agap3, Agfg2, Ago1, Agpat5, Agps, Ahctf1,
Ahsa1, Ak4, Akap1, Akap8, Akt1, Aldh2, Alkbh7, Alms1, Amigo2, Ankle1, Ankrd10, Ankrd12, Ankrd13a, Ankrd52, Ankrd9, Anks1, Anks6, Anp32b, Anp32e, Anxa11, Apex1, Apoo, Aprt, Arhgap19, Arhgap33,
Arhgap35, Arhgap9, Arhgef18, Arhgef39, Arid1b, Arid2, Arl2, Arl2bp, Arl5a, Arl6ip1, Arsb, Asap1, Asf1b, Aspm, Asrgl1, Asxl1, Asxl2, Atad5, Atf7ip, Atic, Atox1, Atp5f1a, Atp5f1b, Atp5f1c, Atp5f1e,
Atp5if1, Atp5mc3, Atp5mf, Atp5mj, Atp5mk, Atp5pb, Atp5pd, Atp5po, Atxn2, Atxn3, Atxn7l3, Aurka, Aurkb, B4gat1, Bad, Bag1, Banp, Baz1b, Bcap29, Bcl7a, Bcl7c, Bdh1, Bend3, Bicd2, Bltp2,
Bmp7, Brd3, Bri3bp, Bsn, Btbd1, Btbd2, Btbd6, Bub1, Bub1b, Bub3, Bzw2, C1qbp, C1qtnf6, Cacybp, Calhm2, Calm2, Calm3, Camkk1, Camkk2, Cand2, Caprin1, Cbl, Cbx3, Cbx5, Cbx6,
Ccdc116, Ccdc18, Ccdc85b, Ccdc85c, Ccna2, Ccnb2, Ccnd3, Ccne2, Ccnf, Cct3, Cct5, Cct8, Cdc20, Cdc27, Cdc34, Cdc42bpg, Cdca2, Cdca3, Cdca5, Cdca7l, Cdca8, Cdh22, Cdin1, Cdk19, Cdk2ap1,
Cdk4, Cdk5rap2, Cds2, Cenpf, Cenpp, Cenps, Cenpv, Cep128, Cep131, Cep170b, Cep192, Cep43, Cep55, Cep68, Cep97, Cerk, Cetn3, Cfap298, Cgas, Chaf1a, Chaf1b, Chchd2, Chd6, Chek1, Chek2,
Chpt1, Chtf18, Ciao2a, Cic, Cipc, Ckap2, Cks2, Cln6, Clspn, Clstn1, Cluh, Cmtm7, Cnnm1, Cnot1, Cnot6, Cnot6l, Cnot9, Cntrob, Coa3, Commd3, Comtd1, Coprs, Cox5a, Cox5b, Cox6b1,
Cox6c, Cox7b, Coxfa4, Cpne2, Cpped1, Crat, Creb1, Crebbp, Creg1, Crtap, Cse1l, Csk, Csnk1g2, Cstf1, Ctc1, Ctcf, Ctdp1, Ctdsp1, Ctdspl, Ctdspl2, Ctps1, Ctps2, Cuedc2, Cul1, Cul4a,
Cyb5b, Cyb5rl, Cyc1, Cyp2u1, Cysltr1, D630045J12Rik, Dact3, Daglb, Dars2, Dazap1, Dbf4, Dbi, Dcaf17, Dcaf7, Dcaf8, Dclre1b, Dctd, Dctpp1, Ddr1, Ddx17, Ddx39a, Ddx46, Ddx51, Ddx6, Dedd2,
Def8, Dek, Depdc5, Dgkz, Dglucy, Dhcr24, Dhcr7, Dhodh, Dhrs13, Dhx15, Dido1, Dipk1a, Dis3, Dis3l, Dkc1, Dlx4, Dna2, Dnah14, Dnah8, Dnaja1, Dnajc9, Dnase1, Dnmt3b, Dnph1, Dpp4,
Dpy19l1, Dpy30, Drap1, Dtl, Dtymk, Dvl1, Dynll1, Dynll2, E2f6, Echs1, Efhd2, Ehmt1, Ehmt2, Ei24, Eif1ax, Eif4a1, Eif4e, Eif4ebp2, Eif4h, Eif5a, Eif5b, Elovl6, Erh, Erich1, Esco2,
Espl1, Espn, Espnl, Esrrb, Ewsr1, Exo1, Exosc1, Exosc2, Ezh1, Ezh2, Faap24, Fam107b, Fam111a, Fam120a, Fam133b, Fam162a, Fam199x, Fam53a, Fam53c, Fam72a, Fanca, Fancg, Fasn, Fbl, Fbxl19,
Fbxl20, Fbxo10, Fbxo21, Fbxo31, Fbxo34, Fbxo5, Fbxw4, fh, Fig4, Fkbp3, Fkbp4, Fkbp8, Fli1, Flywch1, Fn3krp, Fndc10, Foxm1, Foxred2, Frat2, Fsaf1, Fubp1, Fundc2, Fxn, Rufy3, G2e3,
G3bp1, G3bp2, Gapvd1, Garin5b, Gart, Gatc, Gcsh, Gdf11, Gemin4, Gemin5, Gen1, Gfod2, Gins1, Gins2, Git1, Glmn, Glo1, Glod4, Glrx5, Gls2, Glul, Gmnn, Gnai2, Gnptab, Gpd1l,
Gpr25, Gpx1, Grk6, Gspt1, Gsto1, Gtf2h3, Gtf2i, Gtf3c4, Gtf3c6, Gtpbp1, Gtse1, Gusb, Gsr, H2ac4, H2aj, H2ax, H2az1, H2az2, H3c1, H3c13, Hacl2, Hadh, Haspin, Hdgf, Hecw2,
Hells, Hfe, Hint1, Hira, Hirip3, Hmgb1, Hmgb3, Hmgcs1, Hmgn5, Hmox2, Hnrnpa2b1, Hnrnpc, Hnrnpd, Hnrnph3, Hnrnpk, Hnrnpll, Hnrnpm, Hnrnpr, Hnrnpu, Hoxa7, Hoxd8, Hp1bp3, Hpdl, Hras, Hsd17b4,
Hsd17b8, Hsdl1, Hsf2, Hspa12b, Hspa2, Hspa4, Hspa8, Hspd1, Hsph1, Htra2, Huwe1, Hyal2, Ice2, Idh3a, Idi1, Ifi30, Ift140, Ift80, Igsf8, Ikzf2, Ikzf3, Ilf3, Ilkap, Imp4, Impa2,
Inafm2, Ing1, Inpp5a, Inppl1, Rif1, Ints7, Ipo11, Ipo9, Iqgap3, Itpk1, Itpkb, Ivd, Jade1, Jade3, Jmy, Jpt1, Jun, Kank2, Kat14, Kat2a, Kcnip3, Kdm2b, Kdm3b, Kdsr, Khdrbs1,
Khk, KIAA0586, Kif11, Kif1c, Kif20a, Kif20b, Mpp1, Kif2a, Kif2c, Klf16, Klhl5, Kmt2e, Kmt5a, Kmt5c, Knl1, Knstrn, Kpna1, Kpna2, Kpna6, Kpnb1, L3mbtl2, Lamtor2, Lbr, Ldb1, Ldhb, Ldlr,
Ldlrad4, Letm1, Lig1, Lipe, Lmnb1, Lmnb2, LOC728743, Lpar5, Lpgat1, Lrfn4, Lrrc1, Lrrc42, Lrsam1, Lsm6, Luc7l3, Ly6e, Lyar, Lyrm7, Lzts2, Lzts3, Macrod1, Mad2l2, Maf1, Map3k10, Map3k13,
Map4k1, Map4k2, Marveld3, Maz, Pcm1, Mbnl3, Lpcat4, Mcm2, Mcm3, Mcm4, Mcm5, Mcm6, Mcm7, Mcm9, Mcmbp, Mcrip2, Mdc1, Mdh2, Mef2d, Memo1, Men1, Mepce, Metap2, Metrn, Mettl16,
Mettl27, Mettl8, Mex3a, Mfn1, Mfng, Mgat4b, Mgme1, Micall1, Mier1, Mier3, Miip, Mis18bp1, Mknk2, Mllt1, Mllt6, Mmab, Mpc1, Mphosph9, Mpv17l2, Mrgbp, Mrpl12, Mrpl15, Mrpl18, Mrpl19, Mrpl20,
Mrpl28, Mrpl34, Mrpl42, Mrpl49, Mrps25, Mrps26, Mrps35, Mrs2, Mrto4, Msh2, Msh6, Msl1, Msto1, Mtfp1, Mtfr1l, Mthfd1, Mvb12b, Mvk, Mxi1, Myb, Mybl2, Myl4, Myzap, Naa10, Naa50,
Nacc1, Nadk, Naf1, Napepld, Nasp, Ncapd2, Ncaph2, Ncbp2, Ncoa1, Ncoa5, Ncoa6, Ncor1, Nde1, Ndrg3, Ndst1, Ndufa10, Ndufa12, Ndufa13, Ndufa3, Ndufa5, Ndufa8, Ndufab1, Ndufaf4, Ndufb10, Ndufb2,
Ndufb7, Ndufb8, Ndufb9, Ndufs6, Ndufs7, Ndufv2, Necab3, Nedd8, Nefh, Nek4, Nemp1, Net1, Neurl1b, Nfatc3, Nfia, Nfic, Nhp2, Niban3, Ninj1, Nisch, Nit2, Nme4, Nnt, Noa1, Nop10,
Nop58, Npepl1, Npepps, Npm3, Cnp, Nr1d1, Nr2f6, Nrm, Nrxn2, Nt5c2, Nt5c3b, Nuak1, Nubp2, Nucks1, Nucleolin, Nudc, Nudcd3, Nudt1, Nudt3, Nudt5, Numa1, Nup133, Nup153, Nup210, Nup50,
Nup85, Nusap1, Nwd1, Nxpe3, Nxt1, Obi1, Ocel1, Orai3, Orc1, P2rx7, Pa2g4, Pacs1, Paip2b, Palm, Pard6g, Park7, Parp1, Pbx2, Pcbp4, Pcgf2, Pcgf6, Pcyox1, Pdik1l, Pdp2, Pdpr,
Pds5b, Pdxk, Pdxp, Pebp1, Pecam1, Pelp1, Pfas, Pfkm, Pgap2, Pgls, Pgp, Pgpep1, Phactr4, Phb1, Phb2, Phf1, Phf12, Phf20, Phf21a, Phf3, Phlpp2, Phtf1, Pidd1, Pik3c2b, Pimreg, Pip4p2,
Pitpnm2, Pkn1, Plcg2, Pmf1, Pnkd, Pnpla2, Poc1b, Poldip2, Polh, Poli, Rpa2, Polr1b, Polr1e, Polr1g, Polr2a, Polr2b, Polr2f, Polr2j, Pomt1, Pop1, Ppa2, Ppia, Ppid, Ppif, Ppih, Ppm1g,
Ppm1k, Ppp1r14b, Ppp1r3e, Ppp1r7, Ppp1r8, Ppp1r9b, Ppp2r5d, Ppp5c, Pradc1, Prc1, Prdx2, Prelid3b, Mbp, Primpol, Prkag2, Prkar2a, Prmt1, Prpf19, Prpf40a, Prps2, Prrc2b, Prss57, Ptcd3, Pten, Ptges2,
Ptges3, Ptgr1, Ptma, Ptpa, Ptpmt1, Ptpn11, Ptpn14, Pus10, Pus7, Pusl1, Pwwp2a, Pxmp2, Qser1, R3hdm1, Rab9, Rad23b, Raly, Ranbp1, Rangap1, Rangrf, Rap1gds1, Rassf3, Rbl2, Rbm12, Rbm15,
Rbm8a, Rbms2, Rcbtb2, Rcor2, Rcor3, Rcsd1, Reep4, Rest, Retreg2, Rev1, Rfc2, Rfx7, Rgs11, Rgs12, Rhno1, Ripor1, Rmnd1, Rnf169, Rnf187, Rnf2, Rnf227, Rnf38, Rnpep, Rnpepl1, Romo1,
Rp9, Rpa1, Rps27l, Rps6ka2, Rrm1, Rrm2, Rsl1d1, Rybp, S100a1, S100pbp, Sack1d, Sae1, Samd1, Samd13, Samm50, Sap30, Sapcd1, Sav1, Sbk1, Sbno1, Scaf1, Scaf11, Scap, Scarb1, Scart1,
Scel, Scml4, Scrib, Sdha, Sdhd, Sec22c, Selenon, Sephs1, Sephs2, Septin1, Septin8, Serbp1, Sesn1, Set, Setd3, Setd7, Setdb1, Sfxn1, Sgo1, Sh3bgr, Sh3bgrl, Shcbp1, She, Shprh, Sidt2,
Sigmar1, Sin3a, Sinhcaf, Sirt1, Skp1, Slain1, Slbp, Slc19a2, Slc22a3, Slc25a10, Slc25a15, Slc25a23, Slc25a4, Slc25a5, Slc29a2, Slc2a3, Slc35b2, Slc35e3, Slc45a4, Slc9a5, Slmap, Smarca4, Smarcc1, Smarcc2, Smarce1,
Smc6, Smg6, Smo, Smpd4, Smyd2, Snrpd1, Snrpd2, Snrpd3, Sod2, Spc25, Spire1, Sppl2b, Sppl3, Sptssa, Srd5a1, Srfbp1, Srrm1, Srsf1, Srsf10, Srsf2, Srsf3, Srsf7, Ssh1, Ssx2ip, St13,
Stard4, Stard7, Stat5b, Stat6, Stip1, Stk16, Stk35, Stk38, Stk4, Stmn1, Strada, Strbp, Stx17, Suclg2, Suds3, Sufu, Sumf2, Sumo2, Supt16, Suv39h1, Suv39h2, Suz12, Syncrip, Tacc3, Tacr1,
Tamm41, Tardbp, Tbc1d10b, Tbc1d10c, Tcerg1, Tcf7, Tfap4, Tfdp1, Thap12, Them6, Thoc7, Thop1, Thra, Thrap3, Thyn1, Ticrr, Timcc, Timeless, Timm9, Tkt, Tlcd1, Tle5, Tlk1, Tma7, Tmem106c,
Tmem109, Tmem164, Tmem183a, Tmem186, Tmem231, Tmem238, Tmem250, Tmem256, Tmem276, Tmem9, Tmem94, Tmod1, Tmpo, Tnk2, Tnpo1, Tnpo3, Tomm34, Tomm5, Tonsl, Trak1, Trappc1, Trappc13, Trerf1, Trim13, Trim28,
Trim37, Trim47, Trim59, Trim62, Trim65, Tsen34, Tsen54, Tspan32, Ttc13, Ttc21b, Ttf2, Ttll12, Tuba1b, Tubb4b, Tubd1, Tubg1, Txnl4a, Txnrd3, Tyms, U2af1, U2surp, Ubap2, Ubap2l, Ube2g1, Ube2l3,
Ube2s, Ubqln4, Ubtf, Ubxn2b, Ubxn7, Uchl3, Uchl5, Uck2, Uhrf1, Umps, Unc119, Ung, Upf1, Upf3b, Uqcc2, Uqcc6, Uqcr11, Urb2, Urod, Usp1, Usp46, Usp49, Usp5, Uspl1, Utp4,
Utp6, Vangl2, Vars2, Vash1, Vdac1, Vdac2, Vegfb, Wbp11, Wdhd1, Wdr12, Wdr33, Wdr4, Wdr6, Wdr62, Wdr76, Wdr82, Wee1, Wtap, Xpo1, Xpo7, Xxylt1, Xylt1, Xylt2, Yaf2, Yars2,
Ybx1, Ydjc, Ypel2, Ythdc1, Ythdf2, Ywhah, Yy1, Zbtb1, Zbtb11, Zbtb12, Zbtb14, Zbtb2, Zbtb25, Zbtb44, Zbtb45, Zc3hav1l, Zdhhc16, Zdhhc23, Zdhhc3, Zfp148, Zfp280c, Zfp41, Zfp428, Zfp445, Zfp512b,
Zfp609, Zfp629, Zfp638, Zfp692, Zfp704, Zfp706, Zfp710, Zfp771, Zfpm1, Zfyve19, Zhx1, Zmat2, Zmym2, Zmynd11, Zmynd19, Zmynd8, ZNF282, ZNF362, ZNF777, ZNF782, Znrf3
